LJP005 A549 24H-withaferin-a-3.33
Homo sapiens, Enrichr library LINCS L1000 Chem Pert

Set type: genes differentially expressed after treatment with a drug or compound
Resource: https://clue.io/

Up-regulated or higher (96):
- AAK1 (AP2 associated kinase 1)
- ACSL1 (acyl-CoA synthetase long chain family member 1)
- AKAP8L (A-kinase anchoring protein 8 like)
- AQP9 (aquaporin 9)
- ASNS (asparagine synthetase (glutamine-hydrolyzing))
- ASS1 (argininosuccinate synthase 1)
- ATF3 (activating transcription factor 3)
- ATF4 (activating transcription factor 4)
- CARS1 (cysteinyl-tRNA synthetase 1)
- CEBPG (CCAAT enhancer binding protein gamma)
- CHAC1 (ChaC glutathione specific gamma-glutamylcyclotransferase 1)
- COBL (cordon-bleu WH2 repeat protein)
- COL6A2 (collagen type VI alpha 2 chain)
- CRABP1 (cellular retinoic acid binding protein 1)
- CRABP2 (cellular retinoic acid binding protein 2)
- DDIT3 (DNA damage inducible transcript 3)
- DHRS2 (dehydrogenase/reductase 2)
- DNAJB1 (DnaJ heat shock protein family (Hsp40) member B1)
- DSP (desmoplakin)
- DUSP1 (dual specificity phosphatase 1)
- EFNB2 (ephrin B2)
- EGR1 (early growth response 1)
- EGR3 (early growth response 3)
- FHL2 (four and a half LIM domains 2)
- FOSB (FosB proto-oncogene, AP-1 transcription factor subunit)
- FOSL1 (FOS like 1, AP-1 transcription factor subunit)
- FRS2 (fibroblast growth factor receptor substrate 2)
- GABPB1 (GA binding protein transcription factor subunit beta 1)
- GADD45A (growth arrest and DNA damage inducible alpha)
- GADD45B (growth arrest and DNA damage inducible beta)
- GATA3 (GATA binding protein 3)
- H2BC12 (H2B clustered histone 12)
- HLA-DQA1 (major histocompatibility complex, class II, DQ alpha 1)
- HMOX1 (heme oxygenase 1)
- HOMER3 (homer scaffold protein 3)
- HSPA1A (heat shock protein family A (Hsp70) member 1A)
- HSPA6 (heat shock protein family A (Hsp70) member 6)
- HSPB8 (heat shock protein family B (small) member 8)
- IER2 (immediate early response 2)
- IGHD (immunoglobulin heavy constant delta)
- IGHM (immunoglobulin heavy constant mu)
- IL11 (interleukin 11)
- IL1R2 (interleukin 1 receptor type 2)
- IPO13 (importin 13)
- ISG20 (interferon stimulated exonuclease gene 20)
- JUN (Jun proto-oncogene, AP-1 transcription factor subunit)
- JUNB (JunB proto-oncogene, AP-1 transcription factor subunit)
- KDELR3 (KDEL endoplasmic reticulum protein retention receptor 3)
- KDM3A (lysine demethylase 3A)
- KLF10 (KLF transcription factor 10)
- KLF4 (KLF transcription factor 4)
- KLHL24 (kelch like family member 24)
- KLK5 (kallikrein related peptidase 5)
- KRT14 (keratin 14)
- LYRM1 (LYR motif containing 1)
- MAF (MAF bZIP transcription factor)
- MAFF (MAF bZIP transcription factor F)
- MAP4K4 (mitogen-activated protein kinase kinase kinase kinase 4)
- MICAL2 (microtubule associated monooxygenase, calponin and LIM domain containing 2)
- NPC1 (NPC intracellular cholesterol transporter 1)
- NR1H2 (nuclear receptor subfamily 1 group H member 2)
- P4HA2 (prolyl 4-hydroxylase subunit alpha 2)
- PDE4DIP (phosphodiesterase 4D interacting protein)
- PEG3 (paternally expressed 3)
- PELI1 (pellino E3 ubiquitin protein ligase 1)
- PMAIP1 (phorbol-12-myristate-13-acetate-induced protein 1)
- PODXL (podocalyxin like)
- PPP1R15A (protein phosphatase 1 regulatory subunit 15A)
- PROM1 (prominin 1)
- RBKS (ribokinase)
- RELB (RELB proto-oncogene, NF-kB subunit)
- RGS3 (regulator of G protein signaling 3)
- RIN3 (Ras and Rab interactor 3)
- RUNX3 (RUNX family transcription factor 3)
- RYBP (RING1 and YY1 binding protein)
- S100A2 (S100 calcium binding protein A2)
- SAT1 (spermidine/spermine N1-acetyltransferase 1)
- SCGB1D2 (secretoglobin family 1D member 2)
- SCGB2A2 (secretoglobin family 2A member 2)
- SERPINB2 (serpin family B member 2)
- SERPINE1 (serpin family E member 1)
- SFN (stratifin)
- SLC16A6 (solute carrier family 16 member 6)
- SLC1A4 (solute carrier family 1 member 4)
- SLCO4A1 (solute carrier organic anion transporter family member 4A1)
- STK10 (serine/threonine kinase 10)
- SYNM (synemin)
- TEX10 (testis expressed 10)
- TFF1 (trefoil factor 1)
- TFF3 (trefoil factor 3)
- TMPRSS3 (transmembrane serine protease 3)
- TUFT1 (tuftelin 1)
- TXNIP (thioredoxin interacting protein)
- TXNL4B (thioredoxin like 4B)
- ZFP36 (ZFP36 zinc finger CCCH-type)
- ZNF274 (zinc finger protein 274)

Down-regulated or lower (142):
- ABCC3 (ATP binding cassette subfamily C member 3)
- ACADM (acyl-CoA dehydrogenase medium chain)
- ADD3 (adducin 3)
- ADH1C (alcohol dehydrogenase 1C (class I), gamma polypeptide)
- ADRB2 (adrenoceptor beta 2)
- AGL (amylo-alpha-1,6-glucosidase and 4-alpha-glucanotransferase)
- ALDH1A3 (aldehyde dehydrogenase 1 family member A3)
- ALDH3A1 (aldehyde dehydrogenase 3 family member A1)
- ALDH3A2 (aldehyde dehydrogenase 3 family member A2)
- ANOS1 (anosmin 1)
- AQP3 (aquaporin 3 (Gill blood group))
- ARHGDIB (Rho GDP dissociation inhibitor beta)
- ASPH (aspartate beta-hydroxylase)
- ASPM (assembly factor for spindle microtubules)
- BMP2 (bone morphogenetic protein 2)
- C1RL (complement C1r subcomponent like)
- C3 (complement C3)
- C5 (complement C5)
- CALD1 (caldesmon 1)
- CCNA2 (cyclin A2)
- CD24 (CD24 molecule)
- CDH11 (cadherin 11)
- CDK1 (cyclin dependent kinase 1)
- CDK14 (cyclin dependent kinase 14)
- CEACAM6 (CEA cell adhesion molecule 6)
- CFH (complement factor H)
- CLU (clusterin)
- COL1A1 (collagen type I alpha 1 chain)
- COL1A2 (collagen type I alpha 2 chain)
- COL3A1 (collagen type III alpha 1 chain)
- CP (ceruloplasmin)
- CPS1 (carbamoyl-phosphate synthase 1)
- CRIP2 (cysteine rich protein 2)
- CXCL10 (C-X-C motif chemokine ligand 10)
- CYB5A (cytochrome b5 type A)
- DHFR (dihydrofolate reductase)
- DMAC2L (distal membrane arm assembly component 2 like)
- DPYD (dihydropyrimidine dehydrogenase)
- EIF5A (eukaryotic translation initiation factor 5A)
- ENO1 (enolase 1)
- EREG (epiregulin)
- ETV1 (ETS variant transcription factor 1)
- F2R (coagulation factor II thrombin receptor)
- FBXO5 (F-box protein 5)
- FGA (fibrinogen alpha chain)
- FGB (fibrinogen beta chain)
- FGFR3 (fibroblast growth factor receptor 3)
- FGG (fibrinogen gamma chain)
- FHL1 (four and a half LIM domains 1)
- FLRT2 (fibronectin leucine rich transmembrane protein 2)
- FZD5 (frizzled class receptor 5)
- G3BP1 (G3BP stress granule assembly factor 1)
- GBP1 (guanylate binding protein 1)
- GCHFR (GTP cyclohydrolase I feedback regulator)
- GINS1 (GINS complex subunit 1)
- GJA1 (gap junction protein alpha 1)
- GPX2 (glutathione peroxidase 2)
- GREM1 (gremlin 1, DAN family BMP antagonist)
- HMGA2 (high mobility group AT-hook 2)
- HMGB3 (high mobility group box 3)
- HMGN3 (high mobility group nucleosomal binding domain 3)
- HNMT (histamine N-methyltransferase)
- HNRNPA0 (heterogeneous nuclear ribonucleoprotein A0)
- HOPX (HOP homeobox)
- HS3ST1 (heparan sulfate-glucosamine 3-sulfotransferase 1)
- ID3 (inhibitor of DNA binding 3)
- IFITM1 (interferon induced transmembrane protein 1)
- IGFBP2 (insulin like growth factor binding protein 2)
- IGFBP3 (insulin like growth factor binding protein 3)
- IGFBP5 (insulin like growth factor binding protein 5)
- IGFBP7 (insulin like growth factor binding protein 7)
- IRS1 (insulin receptor substrate 1)
- IRS2 (insulin receptor substrate 2)
- KCTD3 (potassium channel tetramerization domain containing 3)
- KIF11 (kinesin family member 11)
- LAMB1 (laminin subunit beta 1)
- LDHB (lactate dehydrogenase B)
- LEF1 (lymphoid enhancer binding factor 1)
- LGALS3BP (galectin 3 binding protein)
- LGR4 (leucine rich repeat containing G protein-coupled receptor 4)
- LRRC17 (leucine rich repeat containing 17)
- LUM (lumican)
- LXN (latexin)
- MAD2L1 (mitotic arrest deficient 2 like 1)
- MARCKSL1 (MARCKS like 1)
- MGP (matrix Gla protein)
- MMD (monocyte to macrophage differentiation associated)
- MMP12 (matrix metallopeptidase 12)
- MTHFD1 (methylenetetrahydrofolate dehydrogenase, cyclohydrolase and formyltetrahydrofolate synthetase 1)
- MYH10 (myosin heavy chain 10)
- NAV2 (neuron navigator 2)
- NEDD9 (neural precursor cell expressed, developmentally down-regulated 9)
- NEK2 (NIMA related kinase 2)
- NLRP2 (NLR family pyrin domain containing 2)
- NRIP1 (nuclear receptor interacting protein 1)
- NRP1 (neuropilin 1)
- NT5E (5'-nucleotidase ecto)
- OPN3 (opsin 3)
- PDE4B (phosphodiesterase 4B)
- PDGFRA (platelet derived growth factor receptor alpha)
- PDLIM5 (PDZ and LIM domain 5)
- PGD (phosphogluconate dehydrogenase)
- PLAAT4 (phospholipase A and acyltransferase 4)
- PLAGL1 (PLAG1 like zinc finger 1)
- PLOD2 (procollagen-lysine,2-oxoglutarate 5-dioxygenase 2)
- PNMA2 (PNMA family member 2)
- PTGER4 (prostaglandin E receptor 4)
- PTGS2 (prostaglandin-endoperoxide synthase 2)
- PXMP2 (peroxisomal membrane protein 2)
- RAP1GAP (RAP1 GTPase activating protein)
- RBM3 (RNA binding motif protein 3)
- RECQL (RecQ like helicase)
- RFC3 (replication factor C subunit 3)
- RGCC (regulator of cell cycle)
- RRM2 (ribonucleotide reductase regulatory subunit M2)
- SEPHS1 (selenophosphate synthetase 1)
- SH3BGRL (SH3 domain binding glutamate rich protein like)
- SLC4A4 (solute carrier family 4 member 4)
- SMARCA1 (SNF2 related chromatin remodeling ATPase 1)
- SMC1A (structural maintenance of chromosomes 1A)
- SOX4 (SRY-box transcription factor 4)
- SPTSSA (serine palmitoyltransferase small subunit A)
- STAT1 (signal transducer and activator of transcription 1)
- STMN1 (stathmin 1)
- SULF1 (sulfatase 1)
- TFAM (transcription factor A, mitochondrial)
- TGFBR2 (transforming growth factor beta receptor 2)
- TGM2 (transglutaminase 2)
- THBS1 (thrombospondin 1)
- TMED10 (transmembrane p24 trafficking protein 10)
- TMED5 (transmembrane p24 trafficking protein 5)
- TMEM47 (transmembrane protein 47)
- TOP2A (DNA topoisomerase II alpha)
- TRMT5 (tRNA methyltransferase 5)
- TSPAN4 (tetraspanin 4)
- TSPAN6 (tetraspanin 6)
- UBE2C (ubiquitin conjugating enzyme E2 C)
- UBR7 (ubiquitin protein ligase E3 component n-recognin 7)
- VCAN (versican)
- WNT5A (Wnt family member 5A)
- XRCC5 (X-ray repair cross complementing 5)
- YWHAE (tyrosine 3-monooxygenase/tryptophan 5-monooxygenase activation protein epsilon)
